Gene set: Mitoxantrone (dihydrochloride)_AsPC-1
Species: Homo sapiens
Database: Harmonizome dataset Tahoe Therapeutics Tahoe 100M Perturbation Atlas
Description: Mitoxantrone (dihydrochloride) perturbation in AsPC-1 cell line (Tahoe Therapeutics)
Set type: drug perturbation
Association: gene-drug perturbation associations by differential expression of gene following drug perturbation
Measurement: gene expression by RNA-seq

Increased expression (100):
LMTK2, AKAP12, PTK2, ITGB1, EFNA5, SMAD3, MAP4K4, EXT1, ZEB1, MBOAT2, RBM39, HMGA2, HIVEP2, HSPA8, SIK3, FMNL2, DOCK5, EIF3A, TRA2A, EIF3H, GREB1L, ASAP1, HSPA5, PMM2, PSD3,
LARP4B, IGFBP3, UBR5, BMP6, PDLIM5, ZSWIM6, PUM2, SGMS2, ABTB3, MKLN1, GLS2, PIP4K2A, EEF1A1, THSD4, TRRAP, NAMPT, NCOA3, VMP1, BTAF1, AKAP13, NCKAP1, SLC20A1, ASAP2, MYOF, TRIO,
HNRNPU, MARCHF6, PPP6R3, FNIP1, CANX, OGT, AHNAK, PALM2AKAP2, PPARD, ABL2, KDM3A, SPTBN1, KMT2E, CTNNA1, CHD1, ASCC3, ZFAND3, SUCO, MAPK8, LPP, PDE4D, DIP2C, ARIH1, EPS8, TRIP12,
SENP5, ZFC3H1, RASAL2, BCAR3, ABI1, MYH9, KLF5, SEC31A, XRCC5, SAMD4A, DYRK1A, PPP2R2A, NOP58, ANKRD11, KAT6A, OGA, PSMD14, PEAK1, PSME4, RAB1A, GOLGB1, SEMA3C, CAMTA1, CNOT4, SLC5A3

Decreased expression (100):
- ARPC1B (actin related protein 2/3 complex subunit 1B)
- GAPDH (glyceraldehyde-3-phosphate dehydrogenase)
- TMSB10 (thymosin beta 10)
- POTEF (POTE ankyrin domain family member F)
- NDRG1 (N-myc downstream regulated 1)
- PTMA (prothymosin alpha)
- S100A10 (S100 calcium binding protein A10)
- GPRC5A (G protein-coupled receptor class C group 5 member A)
- PABPC1 (poly(A) binding protein cytoplasmic 1)
- B2M (beta-2-microglobulin)
- VIM (vimentin)
- FLNB (filamin B)
- ZFP36L1 (ZFP36 like 1 zinc finger CCCH-type)
- MUC17 (mucin 17, cell surface associated)
- LAMB3 (laminin subunit beta 3)
- TPT1 (tumor protein, translationally-controlled 1)
- UBA6 (ubiquitin like modifier activating enzyme 6)
- LDHA (lactate dehydrogenase A)
- S100A11 (S100 calcium binding protein A11)
- FTL (ferritin light chain)
- HMGA1 (high mobility group AT-hook 1)
- F3 (coagulation factor III, tissue factor)
- MXD1 (MAX dimerization protein 1)
- ITGA6 (integrin subunit alpha 6)
- BAIAP2L1 (BAR/IMD domain containing adaptor protein 2 like 1)
- UBC (ubiquitin C)
- EGR1 (early growth response 1)
- KLK10 (kallikrein related peptidase 10)
- ITGA2 (integrin subunit alpha 2)
- ERO1A (endoplasmic reticulum oxidoreductase 1 alpha)
- RPL12 (ribosomal protein L12)
- TMBIM1 (transmembrane BAX inhibitor motif containing 1)
- PERP (p53 apoptosis effector related to PMP22)
- SACK1A (scaffolding CK1 anchoring protein A)
- S100A6 (S100 calcium binding protein A6)
- TPM4 (tropomyosin 4)
- RPS13 (ribosomal protein S13)
- SH3BGRL3 (SH3 domain binding glutamate rich protein like 3)
- CEACAM5 (CEA cell adhesion molecule 5)
- PHLDA1 (pleckstrin homology like domain family A member 1)
- RPL23 (ribosomal protein L23)
- CEACAM6 (CEA cell adhesion molecule 6)
- PFN1 (profilin 1)
- ARPC2 (actin related protein 2/3 complex subunit 2)
- PLAUR (plasminogen activator, urokinase receptor)
- RPS12 (ribosomal protein S12)
- RPL35A (ribosomal protein L35a)
- RPS6 (ribosomal protein S6)
- RPL31 (ribosomal protein L31)
- IFI6 (interferon alpha inducible protein 6)
- RPL37A (ribosomal protein L37a)
- LY6E (lymphocyte antigen 6 family member E)
- RPLP2 (ribosomal protein lateral stalk subunit P2)
- SLC38A2 (solute carrier family 38 member 2)
- JUP (junction plakoglobin)
- RPS21 (ribosomal protein S21)
- FOSL1 (FOS like 1, AP-1 transcription factor subunit)
- RPS3 (ribosomal protein S3)
- ADAM9 (ADAM metallopeptidase domain 9)
- RBPJ (recombination signal binding protein for immunoglobulin kappa J region)
- CD9 (CD9 molecule)
- CAP1 (cyclase associated actin cytoskeleton regulatory protein 1)
- SLC2A1 (solute carrier family 2 member 1)
- RPS19 (ribosomal protein S19)
- PKM (pyruvate kinase M1/2)
- ENO1 (enolase 1)
- PRSS3 (serine protease 3)
- LOC112694756 (uncharaterized LOC112694756)
- TPI1 (triosephosphate isomerase 1)
- RPS27 (ribosomal protein S27)
- GUK1 (guanylate kinase 1)
- RPL8 (ribosomal protein L8)
- SLMAP (sarcolemma associated protein)
- TNFRSF6B (TNF receptor superfamily member 6b)
- ESYT2 (extended synaptotagmin 2)
- DDX60L (DExD/H-box 60 like)
- RPS23 (ribosomal protein S23)
- RPL34 (ribosomal protein L34)
- TMEM165 (transmembrane protein 165)
- RPLP0 (ribosomal protein lateral stalk subunit P0)
- SLC35F3 (solute carrier family 35 member F3)
- DHRS9 (dehydrogenase/reductase 9)
- RPS14 (ribosomal protein S14)
- VEZT (vezatin, adherens junctions transmembrane protein)
- FTH1 (ferritin heavy chain 1)
- CSTB (cystatin B)
- CD59 (CD59 molecule (CD59 blood group))
- EIF1 (eukaryotic translation initiation factor 1)
- DSG2 (desmoglein 2)
- SKAP2 (src kinase associated phosphoprotein 2)
- RPL9 (ribosomal protein L9)
- RPLP1 (ribosomal protein lateral stalk subunit P1)
- RPL37 (ribosomal protein L37)
- ARL6IP1 (ARL6 interacting reticulophagy regulator 1)
- NUDT4 (nudix hydrolase 4)
- YWHAZ (tyrosine 3-monooxygenase/tryptophan 5-monooxygenase activation protein zeta)
- HELZ2 (helicase with zinc finger 2)
- MDK (midkine)
- PPDPF (pancreatic progenitor cell differentiation and proliferation factor)
- RPS8 (ribosomal protein S8)
